Set: Levobupivacaine (hydrochloride)_SNU-423
Species: Homo sapiens
Database: Harmonizome dataset Tahoe Therapeutics Tahoe 100M Perturbation Atlas
Description: Levobupivacaine (hydrochloride) perturbation in SNU-423 cell line (Tahoe Therapeutics)
Set type: drug perturbation
Association: gene-drug perturbation associations by differential expression of gene following drug perturbation
Measurement: gene expression by RNA-seq

Increased expression (100):
HSP90AB1, EEF2, MYH9, RACK1, IGFN1, VEGFA, KCNMA1, NDRG1, RPS4X, VIM, B2M, COL6A3, RPL23, FLNA, PABPC1, FTH1, YBX1, HNRNPA1, HSP90B1, CALR, GOLGA4, RPS12, TOP2A, NAV2, EEF1A1,
NPM1, MKI67, TENT5A, IGFBP3, RPS8, WDFY1, UBA6, CENPF, OPTN, NUCKS1, STAG2, VCAN, ARRDC3, TPM3, RPS3, RPL3, RBPJ, STC2, RPL11, STC1, HLA-A, P4HA1, ITGB1, PDE10A, CEP250,
HNRNPA2B1, LRRFIP1, SMYD3, CSDE1, SF3B1, MSN, ITGA2, SPTBN1, RPS6, RPL26, ANLN, PTMA, HSPD1, RPL5, MTR, SRRM2, DSTN, ZMIZ1, ATP6AP2, SOD2, MKRN1, RPL37A, RPL12, DSPP, HSPA8,
RPS2, PPP1R15A, AKT3, CSNK1A1, CD109, ITGA3, HNRNPU, APLP2, PRRC2C, SMC3, MATR3, NONO, SLC39A11, YBX3, DIAPH3, KIF4A, SET, HLA-B, SLC25A5, SPARC, CAMTA1, PCBP2, TAF15, HSP90AA1, CANX

Decreased expression (100):
GAPDH, BICC1, FNDC3B, IER3, SERPINE1, VCL, RTN4, PLOD2, PHLDB2, IQCJ-SCHIP1, SLC38A2, ICAM1, NAMPT, NABP1, FOXO3, JMJD1C, ABL2, EDIL3, SCD, ANXA2, AHNAK, RIGI, CD44, KLF6, MAML2,
EXT1, KYNU, SDC4, ASXL1, CPEB4, THBS1, ZNFX1, SMURF2, IGF2R, EXOC4, CLIC4, IMMP2L, OSMR, ZMYND8, PTPN14, TBL1XR1, EGFR, TANC2, ENO2, DCBLD2, RPS24, IL6ST, ARF4, ATP2B1, KLHL5,
TMSB10, WDR1, BNC2, PHF21A, ZNF292, SMARCC1, STAU1, STRN3, STAT1, UBE2E2, KDM3A, NCOA7, IFIT3, DIAPH2, TGFBI, SUPT3H, IGF1R, STXBP5, NFKBIZ, GNB1, GLIPR1, KLF12, ZNF608, QKI, ANKRD12,
KDM2A, SQSTM1, CD2AP, TBC1D8, TMEM132D, FBXL7, TBC1D5, MED13, PFKFB3, MAP1B, PTPRK, IRF2BP2, CREB5, RPL6, DENND5A, ARF1, ZEB1, NCOR2, PTBP3, MBD5, PALM2AKAP2, SIPA1L1, FTL, AP2B1, PGK1
